Organism: Homo sapiens
Source: Enrichr library LINCS L1000 Chem Pert
Set type: genes differentially expressed after treatment with a drug or compound
Resource: https://clue.io/

Up-regulated or higher (127):
CA12, CXCL10, GYG2, BACE2, GALC, ARHGAP28, LAMA3, ATF4, MAP3K4, CLU, CA5BP1, TJP1, EGFR, CAPZB, TAF9B, BAX, CUL4B, GNAQ, CTSS, ATP6V0A2, PRCP, DCLK1, DST, ABCD1, C11orf71,
ALDH7A1, ANO2, CCDC59, GLI2, ZNF593, FOXO4, GNAI3, IKBKB, CDKN2A, DDX52, CASQ2, ACOX3, H2AX, PHGDH, DAG1, DUSP1, CLEC16A, ESRRA, CCNA2, CD1B, C3orf36, MELK, HERC6, CTNNA1, GSK3A,
ACTN1, BSPRY, NREP, CRISP1, HSPH1, CREM, TRIM2, GHR, AP1S1, BAP1, ARL4C, GOLGA1, ISOC1, ITFG1, AKAP10, PLS1, MACROH2A1, FBXL14, COL18A1, GTF2E2, DMTN, DGKE, EEF1D, APBB2, RETREG2,
KCNQ1, ZNF586, APOE, MBTPS1, CUL4A, PPIG, VCAM1, MKNK1, HADHB, AKAP1, CELSR3, POLG2, STK10, DHRS12, GADD45A, CD8B, ACTC1, DNAH3, NOTCH1, ALOX15, PIN1, ENSA, CCDC144A, CACNA1D, PROS1,
GBE1, DSG2, DNASE1L3, EXOG, COPZ2, RIPOR1, FAM182B, KYAT3, KIT, KIAA0753, ANGEL2, ACTN2, ZNF451, ALAS1, CCNA1, TEDC2, CEP68, CRH, CAPN9, GNL3L, POGLUT2, PLXNA1, FBXO24, CDC5L, CALM1,
EPHA3, CCNJL

Down-regulated or lower (77):
KIF5B OR7C1 IFNGR1 GAPDH DMAC2L OGT FXYD7 FOXF1 PUS7L CBS GAS2 PIGV HUS1 ZNF783 GAL PGGT1B ZNF79 BECN1 IDH2 SMNDC1 KCNA6 CYP2A7P1 EXOSC4 NIPSNAP1 RFX5
DTNA ELAVL1 ALX3 FAM149B1 HILPDA IL15 HTR3A DDX3X HAVCR1 ZNHIT6 BAHCC1 GRAMD4 SH3BP5 HFE TMCO1 BEX4 CDK5RAP3 GPR137 IFNA2 ITPR1 DCAF8 DAXX GOLPH3 RGS10 YRDC
H3C8 ID4 TUBB6 HINT1 HR44 CDX1 CTNND1 MYO1F RABEPK PRR15L ZNHIT2 PCM1 BTN3A3 LILRB3 AK4 LAG3 HUNK ASGR1 PSMD10 RRN3 COA1 L1CAM MVB12B CEP57 KIAA0509
HSPG2 OR7A5

Gene list: CPC008 HT29 6H-BRD-K33720394-10.0
